Organism: Homo sapiens
Source: KnockTF
Method: differential expression after knockdown or knockout of a transcription factor or cofactor; direction is not given

Most changed genes, in the source's order (500):
GDF15, ACTA2, NECTIN4, TMT1A, CDKN1A, DRAM1, TAS2R7, BBC3, TREM2, INPP5D, MYBPHL, FLJ16779, SPATA18, PLK2, ZNF750, FDXR, SCN4B, PHLDA3, PROCR, EPHA2, LINC02875, ALDH1A3, TP53INP1, BTG2, ARC,
LGALS7, DDB2, DRAXIN, RNU6ATAC, PLK3, SESN1, NACC2, CFAP92, SHISA3, EDN2, TOB1, SSUH2, SACK1H, KITLG, BCL3, DUSP4, PIF1, FAT1, TIGAR, ARSF, SLC7A2, USH1G, ARID3A, PSRC1, TMEM132E,
PLD6, FRMD5, LOXL4, CFAP251, STEAP3, HSPA4L, SESN2, POLR1G, RPS27L, FAS, NUPR1, PLK1, AURKA, ANXA4, CDC20, INHBE, CCNB1, GAS2L3, SLCO4A1, FJX1, EFNB1, SAPCD2, GAL3ST4, KCTD12, LYAR,
RGL1, TNFRSF10B, PPM1D, LRRC4, DOC2A, GBP2, DNAAF5, CDH10, JPH1, NOP16, LAPTM5, RTP1, RUMY4, KIF20A, PIGW, POLH, TNNC2, RUMY1, APOBEC2, TNS3, BDKRB2, METTL1, PRMT2IP, RFXAP, SERPINB11,
FAM222A, LYSMD2, ZNF469, LOC644656, CENPA, SLC45A3, SLITRK4, PUS1, DCAF4, PROK2, SLC25A32, RELB, SLFN5, HPDL, PPRC1, TERT, NFE2L3, CENPE, RGS16, SNORD47, DTNBP1, RNF125, PNO1, SH2D5, ABHD4,
RGMA, CALD1, LHX6, RRS1, KCNK5, MDM2, B3GNT8, CRY1, DPH2, PRRT2, GBP7, CDR2, IFRD1, PTX3, DUSP6, MAT2A, RIN1, SLC29A1, EDA2R, TNFRSF10D, BUB1B, PNRC1, SERTAD1, CABLES1, HOXD13,
UTP18, NRG1, POLR3G, COLEC12, PUS7, TMPRSS7, ISG20, DHRS2, DDIT3, POLR3H, GNPNAT1, LMNA, PRKCSH, IKBIP, CYFIP2, ASCC3, FRMD6, TMEM80, KCTD15, SEMA3D, SFN, PPL, SNORD11, LTV1, HMMR,
IGFBP7, OTP, GLDC, CCDC86, PPAT, KCNK2, MAK16, CIART, SLC38A8, EBLN2, BUB1, CDCA3, TMEM138, EMX2, XPC, AIMP2, DEPDC1, SLC10A4, PER2, RRM2B, LOC730227, RUNDC3B, CUTC, AURKB, PDGFC,
LIF, MIDEAS, LOC388796, GSDMB, CYSRT1, DHX37, GAR1, HLF, LOC286094, SNHG12, URB2, RRP9, SLC16A1, CCNA2, SIRPA, SLC3A2, RLIG1, KNSTRN, SNORD1A, CHAC1, PPP1R3B, SKP2, UNG, PKNOX2, CCNB2,
NPTX2, WWC1, NXPH1, SNHG7, TRAF3IP2, SOCS2, PILRB, SMCO4, RIOX2, PHF21A, ANKRA2, DDX21, RCC1, GNB1L, FASTKD3, ASPM, DHX33, REEP4, ECT2, IGDCC3, ZMAT3, SACK1D, SACM1L, TNFAIP6, F2RL3,
NOP2, PLEKHG3, NUDT11, PCDH20, ENOPH1, WDR35, DDN, SLC7A1, CYP4F3, HTR7, DCP1B, TRMT61A, NXT1, CTSC, SRFBP1, PLPPR5, RIOK1, TMEM109, SNAPC1, RIPPLY2, PLSCR1, KLHL23, UTP15, PLIN4, PPAN,
PLCB2, ALKBH2, G0S2, IP6K3, ANLN, ZFPM2, MRM1, PRC1, SLC16A9, PWP2, ADCY3, SNHG15, ABLIM1, CITED1, TEAD4, PRRX1, TMEM130, RCOR2, GPSM2, LPL, THNSL1, E2F5, CHKA, EIF5, KIF14,
E2F4, PISD, PLXNB2, LMO1, TMEM74, PHF19, DCTPP1, CCN3, GEMIN5, AKAP1, QTRT2, CD163L1, NR2C2AP, CDKN3, LOC338799, CDK5R1, GPT2, BTBD17, WDR12, CDCA8, SLC7A5, GCC2, NIP7, PAK1IP1, SLC30A3,
ARMC6, CAMKK2, TRIT1, RPRM, UCK2, ZNF473, SLC7A11, MIR17HG, TNFRSF14, NXPH4, NT5DC3, PSEN2, KLHDC8A, NIFK, NDUFAF4, DLEU1, TPX2, USP46, QRFPR, AMD1, PNMA5, PNN, GNL3, LRP1B, EVPLL,
NBN, PDE3B, PNMA2, CD14, SCG2, SPATA31E1, NUFIP1, PCDH8, RRP1B, FZD4, KIF23, MICAL2, KCNN4, KIF15, RRP1, SRF, CHRNA9, GFOD1, ASIC4, KIF2C, WDR3, PALS2, TEF, NOC3L, CCDC51,
DKC1, LOC401588, HLTF, CFD, DLGAP5, TRMT11, SLC26A10P, SPANXA1, SNORA74A, ADGRG1, CCDC59, BATF3, METAP1, WDR75, RBM12, SLC35F2, ZFPM1, COLEC11, RAB29, MRPL36, PMM2, SNORA61, KANK4, ZNF84, YPEL3,
CYTIP, ZMYND8, HYAL2, RPIA, NUDCD1, TUB, MTERF3, JAKMIP1, PPP2R5A, GAS6, RPUSD4, BHLHE22, TAF1A, TTYH2, UBXN8, CHST8, NLN, ADRB2, CDCA7, HES2, RPP40, FAM216A, ACAD11, RRP12, ESPL1,
KLHL17, CCDC138, COPS7A, ST3GAL6, CHCHD4, CDC25B, DGAT2, PDSS1, CPEB1, GALNT16, SLC25A19, ZSWIM4, AP1AR, PDE2A, DCAF13, SNORA33, CEP152, ALDH1B1, NMRAL1, PDE5A, SIRAL1, XPOT, PNPT1, UGCG, NUF2,
GNB3, TRAF4, DNAJC2, ANK1, EIF5A2, RPF2, ARHGAP11B, BAG2, TNFRSF21, DUS3L, TTK, ZC3H7B, EPOP, JAZF1, PUM3, THY1, HOXD8, CAD, LMCD1, UTP6, MYBBP1A, SAP25, ACSL1, FAM124A, SMAD3,
DBF4, PTTG1, NAT10, PTCD1, POLG2, NARS2, LYN, LIN28B, THAP11, PCOLCE2, PRRX2, CYP27B1, NR2F2, C15orf61, TWNK, NALF2, KIF18A, PCID2, PRMT3, RCE1, AUNIP, VKORC1L1, SKA3, LRRC20, POLR3K

Perturbed factor: MYCN (DataSet_03_183)
